metixene-6672
Homo sapiens, Harmonizome dataset CMAP Signatures of Differentially Expressed Genes for Small Molecules

Set type: small molecule perturbation
Association: gene-small molecule associations by differential expression of gene following small molecule perturbation
Measurement: gene expression by microarray

Increased expression (100):
- ACHE (acetylcholinesterase (Yt blood group))
- ADAM22 (ADAM metallopeptidase domain 22)
- ADGRD2 (adhesion G protein-coupled receptor D2)
- AMIGO2 (adhesion molecule with Ig like domain 2)
- AMOT (angiomotin)
- C1orf116 (chromosome 1 open reading frame 116)
- CBFA2T2 (CBFA2/RUNX1 partner transcriptional co-repressor 2)
- CCN1 (cellular communication network factor 1)
- CCR2 (C-C motif chemokine receptor 2)
- CDKN1A (cyclin dependent kinase inhibitor 1A)
- CRLF2 (cytokine receptor like factor 2)
- CSPG5 (chondroitin sulfate proteoglycan 5)
- CXCL8 (C-X-C motif chemokine ligand 8)
- CXCR4 (C-X-C motif chemokine receptor 4)
- DAAM2 (dishevelled associated activator of morphogenesis 2)
- DCN (decorin)
- DENND3 (DENN domain containing 3)
- DEPP1 (DEPP autophagy regulator 1)
- DIMT1 (DIM1 rRNA methyltransferase and ribosome maturation factor)
- DNAJB12 (DnaJ heat shock protein family (Hsp40) member B12)
- DNAJB9 (DnaJ heat shock protein family (Hsp40) member B9)
- DSCAM (DS cell adhesion molecule)
- DUSP5 (dual specificity phosphatase 5)
- EDN1 (endothelin 1)
- EPHB1 (EPH receptor B1)
- FBXW10B (F-box and WD repeat domain containing 10B)
- FCAR (Fc alpha receptor)
- FGFBP1 (fibroblast growth factor binding protein 1)
- FGFR4 (fibroblast growth factor receptor 4)
- FSTL3 (follistatin like 3)
- GJA8 (gap junction protein alpha 8)
- GLRA3 (glycine receptor alpha 3)
- GRM7 (glutamate metabotropic receptor 7)
- GSN (gelsolin)
- HEXA (hexosaminidase subunit alpha)
- HNF4A (hepatocyte nuclear factor 4 alpha)
- IGHD (immunoglobulin heavy constant delta)
- IL6 (interleukin 6)
- INSIG1 (insulin induced gene 1)
- ITGA2B (integrin subunit alpha 2b)
- ITGB8 (integrin subunit beta 8)
- KCNAB1 (potassium voltage-gated channel subfamily A regulatory beta subunit 1)
- KCNJ5 (potassium inwardly rectifying channel subfamily J member 5)
- KIR2DL4 (killer cell immunoglobulin like receptor, two Ig domains and long cytoplasmic tail 4)
- KLF13 (KLF transcription factor 13)
- KLHL24 (kelch like family member 24)
- KRT24 (keratin 24)
- LAMA4 (laminin subunit alpha 4)
- LGR5 (leucine rich repeat containing G protein-coupled receptor 5)
- LOX (lysyl oxidase)
- LRRN3 (leucine rich repeat neuronal 3)
- MEP1B (meprin A subunit beta)
- MSR1 (macrophage scavenger receptor 1)
- MUC5AC (mucin 5AC, oligomeric mucus/gel-forming)
- NAA80 (N-alpha-acetyltransferase 80, NatH catalytic subunit)
- NDNF (neuron derived neurotrophic factor)
- NPIPB3 (nuclear pore complex interacting protein family member B3)
- NRXN3 (neurexin 3)
- NUPR1 (nuclear protein 1, transcriptional regulator)
- PBXIP1 (PBX homeobox interacting protein 1)
- PCDH9 (protocadherin 9)
- PCNX1 (pecanex 1)
- PDE4B (phosphodiesterase 4B)
- PDE4DIP (phosphodiesterase 4D interacting protein)
- PDGFB (platelet derived growth factor subunit B)
- PENK (proenkephalin)
- PLEKHF1 (pleckstrin homology and FYVE domain containing 1)
- PMEPA1 (prostate transmembrane protein, androgen induced 1)
- PMS2P3 (PMS1 homolog 2, mismatch repair system component pseudogene 3)
- RFPL1 (ret finger protein like 1)
- RGS4 (regulator of G protein signaling 4)
- RNASE2 (ribonuclease A family member 2)
- RND1 (Rho family GTPase 1)
- RUSC2 (RUN and SH3 domain containing 2)
- SAMD4A (sterile alpha motif domain containing 4A)
- SASH3 (SAM and SH3 domain containing 3)
- SAT1 (spermidine/spermine N1-acetyltransferase 1)
- SCAND2P (SCAN domain containing 2 pseudogene)
- SFRP4 (secreted frizzled related protein 4)
- SLC2A5 (solute carrier family 2 member 5)
- SLC48A1 (solute carrier family 48 member 1)
- SLC4A7 (solute carrier family 4 member 7)
- SLC6A16 (solute carrier family 6 member 16)
- SMAD7 (SMAD family member 7)
- SNTB1 (syntrophin beta 1)
- SSX3 (SSX family member 3)
- STC2 (stanniocalcin 2)
- TAPBP (TAP binding protein)
- TFF3 (trefoil factor 3)
- TGFB2 (transforming growth factor beta 2)
- THOC5 (THO complex subunit 5)
- TMEFF1 (transmembrane protein with EGF like and two follistatin like domains 1)
- TMEM40 (transmembrane protein 40)
- TNFAIP3 (TNF alpha induced protein 3)
- TRIM29 (tripartite motif containing 29)
- TTLL3 (tubulin tyrosine ligase like 3)
- VGLL3 (vestigial like family member 3)
- VPS16 (VPS16 core subunit of CORVET and HOPS complexes)
- ZNF165 (zinc finger protein 165)
- ZNF500 (zinc finger protein 500)

Decreased expression (99):
HOXA1, EPN3, BTF3P11, MFHAS1, TMC7, GPRASP3, KCNS3, ABHD18, SLITRK5, C14orf93, KLK7, PLD2, IREB2, ANOS1, VASH1, SULT2B1, CCT6B, PC, TBC1D8B, CNGB3, FHIP2B, CST1, ARHGAP10, H1-4, SLC18A2,
FHOD3, ST3GAL5, NRTN, MED15, ZNF239, MMP3, NOL6, AEN, RPL13P5, LSM14B, GSTCD, ELP6, FBRS, PICK1, PPP1R2C, ECM1, IQSEC2, C1orf105, ATAT1, SLC5A2, FBXW12, SLC9A8, H3C7, CBX8, CNN2,
OPRPN, IL36RN, IL7, ARHGEF10L, FLJ21369, EN2, FANCC, SEMA4D, LPAR4, XRCC3, UGT8, GLDC, TENM4, CNGA1, HOOK1, TAOK1, SMA4, ACBD4, WFDC2, DSPP, HERC3, TARS2, CCDC85C, ORC1, BMP15,
PAIP2B, LY6G6C, ERF, TMSB15A, TFAP4, MRAS, SCN1B, RNF2, BRAF, LAX1, DBNDD1, TRAF2, TGFBI, ARHGEF16, FKBP5, H2BC15, SLC68A1, DRC4, TXK, GPRIN2, PTCD2, KCNK15, P2RY6, CRYGC
